Organism: Homo sapiens
Source: Enrichr library LINCS L1000 Chem Pert
Set type: genes differentially expressed after treatment with a drug or compound
Resource: https://clue.io/

Up-regulated or higher (11):
GDI2, CHD8, CROCC, PPIG, DSG2, IDH2, FAM120A, UBE3C, CDKN2D, STAMBP, MNAT1

Down-regulated or lower (18):
WNT7A, P2RY14, DTX2, BBIP1, REEP4, ABCA5, SOX11, PSMD10, JMJD7, NPEPL1, IGF2R, RREB1, RPA1, ANGEL2, HSPG2, TBC1D1, WSB2, IGFALS

Gene set: CPC001 VCAP 24H-ag 556-10.0
